Organism: Rattus norvegicus
Source: Enrichr library DrugMatrix
Set type: genes differentially expressed in rat or human cells and tissues after a compound
Resource: https://ntp.niehs.nih.gov/drugmatrix/

Up-regulated or higher (319):
Abcb11 Abcc2 Acox1 Acox2 Acsl4 Adamtsl4 Adora3 Afg3l2 Auh Agt Ahcy Akr1c14 Akr7a3 Alas1 Alb Ap2m1 Apcs Araf As3mt Aspg Tat Atg12 Atp1b1 Atp5f1a Atp5mf
Avpr1a Azgp1 Bag3 Banf1 Bcap31 Bkgd Bnip3l Btf3 C17h6orf62-ps1 C3 C5h1orf50 C5l1 Calm2 Canx Cbs Ccdc47 Ccdc86 Cd14 Cd63 Cdc50a Cdc50b Cdv3l1 Cept1 Cert1 Chchd3
Chpt1 Churc1 Ciapin1 Cks1b Cldnd1 Cltc Cmbl Cnot10 Cox19 Cox5a Cox7b Crat Ctsl Cyb5a Cycs Cyp2c22 Cyp2c6 Cyp3a18 Cyp3a23-3a1 Cyp3a9 Cyp7a1 Dcxr Decr1 Dgat2 Dhrs3
Dlat Dmgdh Dstn Dync1i2 Eif3h Eif4a1 Eif5b-ps1 Emc3 Enc1 Ephx1 Ephx2 Etfb Ethe1 F10 Fabp1 Fahd2a Fbp1 Fbxw5 Fetub Fgf9 Fmo3 Fmo5 Ftcd Fth1 G3bp2
G6pc1 Gadd45a Gc Gch1 Gckr Glod5 Glrx3 Glyatl2 Gnmt Gnpnat1 Gpat4 Grpel1 Gsr Gsta2 Gstm1 Gstt3 Hacl1 Hadhb Hmga2 Hmgn1 Hnrnpk Hnrnpm Hp Hrg Hsd17b12
Hspa5 Hspa8 Hspb8 Hspe1 Igfbp2 Immt Insig2 Irak1 Itih3 Jagn1 Kdelr2 Kynu Lamtor1 Ldhal1 Lipc LOC120102456 LOC679725 Lrpprc Ltap1 Macroh2a1 Mag Mal2 Marchf6 Mat1a Mat2b
Mdh1 Mdh2 Mfsd2a Mgp Mif Mlycd Mrfap1 Mrpl15 Mrps30 Mtss1 Ndufa3 Ndufa5 Nedd8 Nifk Nlgn2 Nop58 Nploc4 Nptxr Nqo1 Nr0b2 Nudt4 Oas1k Os9 Osbpl9 Pbld1
Pcbp1 Pck1 Pdk4 Pef1 Pfdn5 Pfkfb1 Pgk1 Pgrmc1 Phb2 Plpbp Pnpla2 Pold4 Polg2 Pon2 Popdc2 Ppcs Ppif Prdx1 Prodh1 Prps1 Psma1 Psma2 Psma4 Psma5 Psma6
Psmb2 Psmb3 Psmb4 Psmb7 Psmc2 Psmc4 Psmc5 Psmd12 Psmd2 Psmd3 Psmd4 Psmd5 Psmd6 Psmd9 Psme1 Ptcd3 Ptpn21 Pttg1ip Pxmp4 Rab17 Rab5if Rack1 Rad23b Ran Rapgef4
Rars2 Rbis Rbm39 Rbm8a Rbp1 Reep6 Retreg1 RGD1564906 Rheb Rida Rnase4 Rnf139 Rnps1 Rpl10a Rpl12 Rpl32 Rpl6 Rps17 Rps20 Rps3a Rps7-ps20 Rps8 Rpsa Rsl1d1 Rtcb
Sar1b Sarnp Sdhd Sds Sec23b Selenbp1 Sephs2 Sert1 Shmt2 Slc25a25 Slc25a3 Slc27a2 Slc38a2 Slc3a2 Smad5 Smim14 Snrnp25 Snx5 Sod1 Son Srm Srp68 Srxn1 Stard7 Sts
Sult1a1 SULT1C1 Sult2a1 Tacr1 Taldo1 Tbce Tfam Tfrc Tgoln2 Timm10 Timm13 Timm8a1 Tmed2 Tmed9 Tmem135 Tmem14c Tnfaip1 Tns1 Tpt1 Trappc13 Trappc5 Tsku Ttc1 Txn1 Uba2
Ube2b Ube2g2 Ubl3 Ubr4 UGT1A6 Ugt2b15 Uqcrc2 Uqcrh Usp14 Vdac3 Vkorc1 Vmp1 Vps51 Wdr12 Zfand6 Zfp260 Zfp354a Zfp598 Zwint

Down-regulated or lower (281):
Acad8, Atp5mc1, Vtn, Acsl1, Sdf2l1, Ddc, Eif5, Urah, Optn, C18h18orf32, Pabir1, Amacr, Anapc5, Katnbl1, Tmt1a, Cela1, RT1-Da, Cdc42, Lamtor2, Tram1, Cyp2e1, Cyp51, Serf2, Copz1, Crym,
Tmem50a, Herpud1, Vps29, Dhrs1, Pdia4, Msmo1, Smpd1, Fads2, Csad, Tsc22d1, Ube2l6, Adh1c, Ankrd46, Pecr, Pxmp2, Aldh6a1, Gbe1, Stac3, C4bpb, Stard10, Srrm2, Isca2, Adtrp, Cyp2a2, Hspb3,
Pdia3, Spp2, Cyp4f6, Cops9, Uso1, Hprt1, Fcna, Kmo, Aldh3a2, Klf9, Upb1, Cyp2c11, Pdia5, Eef1b2, Scp2, Atp6v0b, Stap2, Fabp7, Serpina3n, Kcna2, Vegfa, RGD1309362, Dus1l, St3gal6, Copz2,
Rnls, Pnp, RGD1565157, Alad, Ugdh, Slc38a3, Sdc2, Sc5d, Cth, S100a16, Cp, Cul3, Cdh1, Nudt16l1, Arg1, Mgmt, Tnfsf12, Selenow, Nt5e, Nipsnap3a, Lrp1, Mgat4b, Cpt1a, Snw1, Tcp1,
Mvd, Carhsp1, Ang, Plpp3, Gucy1b2, Pigr, Amfr, Hacd2, Anapc11, Furin, Kat2b, Tcea3, Cd302, Tm4sf4, Bri3, Acp3, Mrpl16, Nsdhl, Pgap6, Atp6v1c1, Ebp, Hsd17b2, Tmem97, Rps19, Sparc,
Comt, Apoa5, Wbp1l, Ei24, Polr2i, Swi5, Apoa1, Mgst1, Map2k5, Baat, Dram2, Spon2, Abca8a, Adra2b, Cpb2, Fads1, Hao2, Rai14, Bach1, Slc19a2, Acly, Ddx6, Ca3, Stat2, Pmpca,
Mtarc1, Cpq, Zfp36l1, Glul, Akr1a1, Naxe, Gys2, Apoe, Rarres2, Perp, Use1, Tmem126a, Acaa1b, Adipor2, Erp29, Arhgef19, Orm1, Ugp2, Tmbim6, Stmp1, Abhd14b, Cxcl1, A2m, Lcat, Asic3,
Slc17a5, Pklr, Mpc1, Serping1, Retsat, Nipsnap1, Adi1, LOC120101643, G0s2, Ctsc, Macrod1, Nedd4, C4bpa, Ndufb8, Lage3, Fmo1, Npc2, Prdx4, Fdft1, Trap1, Pccb, Cxxc5, Echs1, Cbr4, Slc22a18,
Mvk, Ppp1ca, Tspan12, Hmgcs1, S100b, Cldn3, Ubl4a, Rps10, Tst, Acaa2, Fgb, Tprg1l, Pon1, Psme2, Mrpl41, Pts, Tmem176a, Nit2, Prkd3, Adhfe1, Peli1, Slco2b1, C13h1orf115, Ptgr1, Hoga1,
Rcbtb2, Selenof, Serpina10, Serpina3c, Cnn3, Snx3, Enpp2, Ivd, Gck, Acadl, Hmgcr, Otc, LOC685548, Pmvk, Fasn, Acss2, Ak3, Erlin1, Magt1, Pc, Rpl39, Ces1c, Nrep, Cideb, Apoc1,
Acp2, Tbca, Rab29, Hhex, Nfe2l2, Akr1d1, Atp5f1c, Lypla1, Cavin3, Idi1, Rdh11, Creg1, Tspan31, Pemt, Farsb, Capn15, Sigmar1, Cd74, Slc25a30, Dlc1, Msrb1, Nfatc4, Gnb1, Nr1h3, Slc25a10,
Uqcc2, C9, Hadh, Sub1, Ttn, Cops4

Gene set: Sulfaphenazole-1695 mg/kg in Water-Rat-Liver-0.25d
